# ZNF512

Organism: Homo sapiens
Source: CM4AI KOLF21J CRISPRi Gene Perturbation Atlas, Harmonizome

Up-regulated genes (280):
A3GALT2, AADACL3, ACOT1, ACOT12, ACSM1, ACSM2A, ACTL10, ADAD1, ADAM18, ADAMTS12, ADAMTSL5, ADAP1, ADGRG1, ALDH3A1, ANGEL1, ANKRD6, ANXA10, APLNR, APOC4, AQP3, AQP5, ARHGDIB, ARMS2, ATF2, ATG2A,
BAHCC1, BATF2, BCKDHB, BDH1, BDKRB1, BLZF1, BTC, C11orf87, C18orf32, C18orf63, C7orf57, C8orf90, CACNG3, CALHM3, CALR, CARD18, CCDC191, CD79A, CDC25B, CDH10, CDKL4, CEL, CETP, CFC1, CFP,
CHAT, CHIT1, CHRNB3, CHST5, CLDN2, CLGN, CNR2, COL17A1, COL6A5, COX6A2, COX7A2, CROCC2, CRYGN, CSNK1E, CSNK2A3, CTAGE15, CTAGE4, CX3CL1, CXCR4, CYBA, CYLD, CYP2C19, DDTL, DDX5, DEFB134,
DLX3, DNAH10, DNAH8, DNAJC9, DOK7, DUOXA1, EBI3, EDN3, EED, EIF4E, ELOVL3, ESAM, F11R, FAM131C, FAM162A, FBXO11, FCN3, FIMP1, FKBP1A, FLACC1, FOXD1, FSHR, FZR1, GAD1, GAGE10,
GALK1, GALNT15, GARIN5A, GAS2L2, GCNT3, GCSAM, GDF9, GIPC3, GJA3, GJC2, GOLGA6A, GPR55, GRIA2, H2BK1, HAS1, HCN2, HES3, HIGD1C, HK3, HMGN3, HSD17B13, HSPD1, IGFL3, IGIP, IL12A,
IL17REL, INO80C, ITGBL1, JSRP1, KCNA2, KCNK3, KCP, KIF4B, KLHL6, LCT, LDLRAD2, LGALS12, LGALS14, LHX2, LHX5, LILRA1, LIPK, LMX1B, LOC107986837, LRRC43, LRRN4CL, LRTM3, MAGEB2, MAP6D1, MC5R,
MCM3, ME1, MFSD1, MGP, MLLT6, MRPL35, MRPS18C, MRPS27, NAF1, NDUFB1, NEFH, NEIL2, NPFF, NPIPB9, NTSR1, OPRK1, OR10AG1, OR13A1, OR2L2, OR52H1, OR56A4, P2RY6, PAH, PAX7, PCOLCE,
PDCD1, PENK, PES1, PHF24, PIP4P2, PITX3, PNOC, POLR1E, POTEF, PPIL2, PPP1R3D, PPP1R3G, PRDM14, PRR20G, PRSS22, PSMF1, PTGER1, PTGER2, PTH2, RAN, RBM39, RFPL1, RGR, RGS9BP, RIMBP3C,
RIMS3, RNASE1, RNF181, ROS1, RPL15, RPP25, RPS24, SAAL1, SASH1, SCARA5, SCN10A, SEC61B, SEPTIN12, SGPP2, SIGLEC7, SIX2, SLC25A45, SLC26A4, SLC38A2, SLC38A9, SLC5A1, SLC6A20, SLITRK1, SNX4, SPAAR,
SPATA25, SPHK1, SPI1, SRP72, SRPK3, STX17, SUN1, TAF1L, TAL2, TBXA2R, TGM4, TLR1, TM4SF1, TM4SF19, TM4SF5, TMEM106C, TMEM215, TMEM72, TMEM88, TMEM98, TMPRSS4, TNFAIP3, TNFRSF13B, TNFRSF14, TNNI3K,
TPK1, TRIM2, TRIM7, TRIP11, TSPAN18, TYROBP, UCP1, UGT1A8, UNC13C, UPK1B, UQCC4, VCAM1, VWC2L, WDFY1, WDR64, WIF1, WNK1, WNT16, XAF1, XPNPEP2, YIPF7, YY1, ZBTB9, ZFP92, ZNF467,
ZNF648, ZNF808, ZNF891, ZSCAN26, ZSCAN31
